# CPC013 VCAP 24H-BRD-K50140147-10.0

Organism: Homo sapiens
Source: Enrichr library LINCS L1000 Chem Pert
Set type: genes differentially expressed after treatment with a drug or compound
Resource: https://clue.io/

Up-regulated or higher (50):
A1CF, AAGAB, ADAMTS8, ALG12, ANGEL2, ANKRD12, ANP32A, AP3S2, ARID1A, ASCL1, ATP6V0E1, ATRAID, BMP7, C1orf35, C1QL1, CA12, CALM1, CAPRIN2, CASKIN2, CASP6, CCHCR1, CCNA2, CDC14A, CLN3, CRB1,
CREBBP, CYP51A1, DNAH3, DNAJC6, DYRK1B, EDA, EHD1, EI24, ERG, ERG28, GADD45A, GNAQ, GNG5, GPATCH8, HSPH1, IGHA1, IGHM, INTS3, LINC00588, MNAT1, PDS5A, PTGDR, SLC25A46, SPP1, TP53

Down-regulated or lower (67):
GM2A, CNOT4, PRR16, GUCY1A2, ZNHIT2, CASP1, NR4A2, ATG4A, LYRM1, OXCT1, LGR4, ARHGAP19, PRDM5, GPATCH3, C2CD2, NPM1, GABRG2, BNIP3, PLXNB2, IPO7, ZNF787, TIMM17B, AKT1, ZNHIT6, NOX4,
AMD1, TAFAZZIN, ZNF783, INHBA, ADI1, KCNQ2, IMPDH1, DTX2, MYL9, PPP6R1, CES3, ECPAS, CUL9, CHD7, EPHX2, DUSP3, CALU, SMYD3, PRAMEF11, OGT, IFNA14, ID4, KIAA0509, IKBKE, PRAMEF12,
EZH2, ZNHIT3, KRT5, ACTB, FRMPD4, HSPG2, CDC42EP1, CCL22, BTD, FXYD2, NPAS2, CDKN2D, ABCC6, BMP4, ZNF79, B4GALT7, ADGRE3
